Organism: Homo sapiens
Source: Enrichr library LINCS L1000 Chem Pert
Set type: genes differentially expressed after treatment with a drug or compound
Resource: https://clue.io/

Up-regulated or higher (64):
- TM4SF1 (transmembrane 4 L six family member 1)
- MNAT1 (MNAT1 component of CDK activating kinase)
- SLC14A2 (solute carrier family 14 member 2)
- CCDC92 (coiled-coil domain containing 92)
- ATP6V0E1 (ATPase H+ transporting V0 subunit e1)
- ADAM17 (ADAM metallopeptidase domain 17)
- ALOX5AP (arachidonate 5-lipoxygenase activating protein)
- CPN2 (carboxypeptidase N subunit 2)
- APOE (apolipoprotein E)
- CDHR1 (cadherin related family member 1)
- GFAP (glial fibrillary acidic protein)
- SMC1A (structural maintenance of chromosomes 1A)
- APBA1 (amyloid beta precursor protein binding family A member 1)
- ARIH1 (ariadne RBR E3 ubiquitin protein ligase 1)
- HTR5A (5-hydroxytryptamine receptor 5A)
- NALF1 (NALCN channel auxiliary factor 1)
- AP1M2 (adaptor related protein complex 1 subunit mu 2)
- AFF1 (ALF transcription elongation factor 1)
- ACTG1 (actin gamma 1)
- CD44 (CD44 molecule (IN blood group))
- ALDH3A1 (aldehyde dehydrogenase 3 family member A1)
- CLDN15 (claudin 15)
- CASP1 (caspase 1)
- HEMK1 (HemK methyltransferase 1, mitochondrial release factors N(5)-glutamine)
- TCERG1 (transcription elongation regulator 1)
- ASRGL1 (asparaginase and isoaspartyl peptidase 1)
- NPRL3 (NPR3 like, GATOR1 complex subunit)
- ASIC2 (acid sensing ion channel subunit 2)
- CYP51A1 (cytochrome P450 family 51 subfamily A member 1)
- AKR1B1 (aldo-keto reductase family 1 member B)
- PTK2B (protein tyrosine kinase 2 beta)
- SLC25A13 (solute carrier family 25 member 13)
- ADH5 (alcohol dehydrogenase 5 (class III), chi polypeptide)
- IGFBP1 (insulin like growth factor binding protein 1)
- COQ8A (coenzyme Q8A)
- SH3BP5 (SH3 domain binding protein 5)
- ALDH3A2 (aldehyde dehydrogenase 3 family member A2)
- EPOR (erythropoietin receptor)
- SYNGR3 (synaptogyrin 3)
- AASS (aminoadipate-semialdehyde synthase)
- EDEM3 (ER degradation enhancing alpha-mannosidase like protein 3)
- APEH (acylaminoacyl-peptide hydrolase)
- BMP10 (bone morphogenetic protein 10)
- DMWD (DM1 locus, WD repeat containing)
- FAM149B1 (family with sequence similarity 149 member B1)
- HEBP1 (heme binding protein 1)
- INVS (inversin)
- CAPRIN1 (cell cycle associated protein 1)
- MFSD1 (major facilitator superfamily domain containing 1)
- DDIT4 (DNA damage inducible transcript 4)
- CDX1 (caudal type homeobox 1)
- RNF34 (ring finger protein 34)
- RAC2 (Rac family small GTPase 2)
- DNAI2 (dynein axonemal intermediate chain 2)
- ERG (ETS transcription factor ERG)
- FAM153A (family with sequence similarity 153 member A)
- ARHGEF15 (Rho guanine nucleotide exchange factor 15)
- ATP6V1E1 (ATPase H+ transporting V1 subunit E1)
- VAV3 (vav guanine nucleotide exchange factor 3)
- C1orf35 (chromosome 1 open reading frame 35)
- ADRB3 (adrenoceptor beta 3)
- ERLIN1 (ER lipid raft associated 1)
- NUDT21 (nudix hydrolase 21)
- ADCY2 (adenylate cyclase 2)

Down-regulated or lower (16):
- APOBEC3A (apolipoprotein B mRNA editing enzyme catalytic subunit 3A)
- APOE (apolipoprotein E)
- AURKA (aurora kinase A)
- BCAT1 (branched chain amino acid transaminase 1)
- BTBD7 (BTB domain containing 7)
- C2CD2 (C2 calcium dependent domain containing 2)
- CCHCR1 (coiled-coil alpha-helical rod protein 1)
- CEP104 (centrosomal protein 104)
- CHD3 (chromodomain helicase DNA binding protein 3)
- CNOT4 (CCR4-NOT transcription complex subunit 4)
- DSP (desmoplakin)
- EGFR (epidermal growth factor receptor)
- EID1 (EP300 interacting inhibitor of differentiation 1)
- ELK4 (ETS transcription factor ELK4)
- HTR3A (5-hydroxytryptamine receptor 3A)
- PLEKHH3 (pleckstrin homology, MyTH4 and FERM domain containing H3)

Gene set: CPC007 HT29 6H-BRD-K23673040-10.0
